Organism: Homo sapiens
Source: Harmonizome dataset Tahoe Therapeutics Tahoe 100M Perturbation Atlas
Set type: drug perturbation
Association: gene-drug perturbation associations by differential expression of gene following drug perturbation
Measurement: gene expression by RNA-seq

Increased expression (100):
AREG, VMP1, STARD4, MMP12, ERRFI1, TMEM41B, EGLN1, ZBTB20, KIF5B, RPS2, MDM2, MTHFD2, SLC2A3, BNIP3, NPM1, NEK7, PNN, EPHA6, PRKCI, SETD5, BCAS3, PDK4, SRSF11, RPS7, VCL,
HNRNPR, PCM1, HDAC9, PABPC1, SRRM2, PDGFC, HNRNPU, CEP95, RPS12, SRRM1, RASA2, NUCKS1, KIAA1328, SET, NKTR, KPNA4, RPL21, PNISR, HSP90AB1, NFE2L1, BOD1L1, NARS1, TASOR2, PCBP2, YEATS2,
UBA6, HADHA, PTBP2, NFAT5, TMF1, NEBL, SP3, MIB1, PSME4, ANP32B, WDR26, EIF5B, ARL5B, ANKUB1, SLMAP, RB1CC1, ATP1B3, TRPC1, ANKRD36, AKAP12, ARRDC3, THOC2, KLC1, ZFC3H1, CCNL1,
SOS1, EDN1, CHD1, MIS18BP1, AKAP9, TTC17, MED13L, DNAJC21, CLDND1, PTBP3, FOXJ3, LEMD3, MBD5, PRKRIP1, DSCAM, PRKAA1, CRISPLD1, KPNA1, KDM6A, SSRP1, NCOR1, POLR2B, NDUFV2, SRSF4, FBXW7

Decreased expression (100):
VIM, SCD, GAPDH, NLGN1, ALDH1A1, TMSB10, ACTG1, HSP90AA1, SEMA3A, PCDH7, HSP90B1, CUBN, RPL35A, CCND1, SERPINB2, HSPA5, FTL, LOC112694756, HMGA2, ANXA1, NHSL1, CALR, AHNAK, LRRTM4, TPT1,
KPNB1, RAB7A, MYL12B, EEF2, DIP2B, HSPD1, TBL1XR1, PTMA, ERO1A, HNRNPA2B1, RASAL2, CAVIN1, ROBO2, PCDH9, RNF213, CANX, S100A6, VDAC1, CCT4, MACF1, ERC1, TRIO, ATP5F1B, GNAS, SLC38A2,
PTGES3, DYNC1H1, HNRNPH1, RIMS2, POLR2A, RPLP1, CLDN1, IFIH1, PITPNC1, DPYD, AFF4, CMSS1, TXNRD1, YAP1, HSPA8, MGAT4C, PKM, YWHAZ, SLC38A1, SLC7A11, ASAP1, NAP1L1, DLC1, UBE2E2, L3MBTL4,
PRDX1, S100A10, GNB1, TMEM123, PSMD2, HSPB1, ASPH, RPL4, HMGB1, RPL19, SRGAP1, YBX1, FUS, CUX1, LOC102724023, RPL34, LMAN1, RPL13A, TUBB, PRKDC, USP34, DIAPH2, LDHA, MAP4, PEG10

Gene list: Proglumide_A-427
Proglumide perturbation in A-427 cell line (Tahoe Therapeutics)
